Cdk8 19 Senexin Tnf-Alpha GSE101629 1
Homo sapiens, Enrichr library RNAseq Automatic GEO Signatures Human

Study: GSE101629
Set type: genes differentially expressed between conditions of a GEO RNA-seq study

Up-regulated or higher (250):
AARS1, AC007192.4, AC027682.1, AC129492.1, ACAT2, AGPAT3, AL049829.1, ALAS1, ALOX12, AMOTL2, AMT, ANKH, ANKRD63, APBA3, ARAP2, ARFGEF2, ARHGAP11A, ARHGAP19, ARHGAP5, ARHGEF2, ARHGEF39, ARHGEF5, ARID1A, ARNT, ARPIN,
ATN1, AURKA, BICRA, BIRC5, BLOC1S5, BMPR1A, BMPR2, BTN2A2, BUB1, C1orf74, CAMK2D, CCNB1, CCNB2, CD99L2, CDC20, CDC25C, CDC27, CDCA3, CDCA8, CDKN2C, CENPE, CENPF, CEP170, CEP350, CHD7,
CHD8, CKAP2L, CLASP1, COPA, COPG1, CREBBP, CSRNP2, CTTNBP2NL, CUX1, DAAM1, DAB2IP, DEPDC1, DEPDC1B, DGKA, DHX30, DHX35, DLGAP5, DYNC1H1, ECT2, EDC4, EIF3CL, EMILIN2, ERBB2, ESPL1, EZH1,
FAM157A, FHIP2A, FLOT1, FLRT3, FNDC3B, FOXM1, FOXN3, FPGT, FURIN, FZD1, FZD7, G2E3, GCN1, GK5, GLI2, GMEB1, GNE, GON4L, GOSR1, GOT1, GPATCH2L, GPX8, GRAMD2B, GRID1, GRK2,
GTF2A1, GTSE1, H6PD, HDAC5, HJURP, HMGCR, HMGXB4, HOXB2, HPS5, HTT, IFIT3, IFT22, INCENP, IQGAP3, ISY1, ITGB1P1, ITPRID2, KBTBD4, KDM3B, KDM4A, KIAA1549, KIF11, KIF14, KIF23, KIF2C,
KIFC1, KMT2A, KMT2D, KNL1, LDLR, LEMD3, LRCH3, MAP1B, MAP1S, MAPK7, MASTL, MAVS, MED13, MED13L, MICAL3, MICALL1, MKI67, MLLT10, MSX2, MTX3, MVD, NBEA, NDC80, NICN1, NIPBL,
NPAS2, NPLOC4, NR3C1, OBSL1, PANK1, PFKFB4, PIMREG, PIP4P1, PITPNC1, PLEKHM2, PLK1, PLK4, POR, POU2F1, PPP1R15B, PPP1R35, PPP2R5D, PPP6R2, PRC1, PSKH1, PSRC1, PTPN14, PTPRS, PTRH1, PYCR2,
RACGAP1, RASSF8, RDH11, RECQL5, RERE, RGP1, RNF26, RP11-411B6.6, RP11-453E17.3, RP11-480I12.9, RP11-651P23.4, RP13-582O9.6, RP4-635E18.9, RPS6KL1, RUSC2, SACK1D, SAMD9, SCAF1, SCARF2, SETX, SHARPIN, SHCBP1, SIK3, SIPA1, SMAD9,
SMN1, SNX21, SNX9, SPAG5, SPDYE2, SPRING1, STAM2, STARD4, STIL, SUN2, SVIL, TACC3, TANC1, TICRR, TM7SF2, TMEM97, TOP2A, TPX2, TRAPPC14, TRIM69, TTI1, TTK, UBE2C, UBE2QL1, UBE2S,
UBR4, UCK1, USF1, VPS51, WASHC4, WBP2, XAB2, YIF1A, YPEL1, ZACN, ZBTB17, ZBTB26, ZBTB39, ZDHHC12, ZFHX3, ZFPL1, ZMYM1, ZNF346, ZNF500, ZNF510, ZNF606, ZNF618, ZNF814, ZNF865, ZNF92

Down-regulated or lower (250):
ACTG1, ADAMTS1, AEN, AKAP1, AMD1, AMOT, ANP32A, AP1S2, ARC, ARL6IP1, ARRDC4, ATAD2, ATF3, BBC3, BMF, BMP2, BRD2, BTG2, C19orf48P, CBX3, CCN2, CCN3, CCND1, CDC25A, CDCA7,
CDK16, CDV3, CITED2, CKS2, CNBP, COA7, CUL4B, CXCR4, DCUN1D4, DDIT4, DDX17, DDX21, DDX3X, DDX5, DEPP1, DHFR, DIPK2A, DKC1, DNAJA1, DUSP1, DUSP14, DUSP7, DYNLL1, DYNLL2, E2F3,
EEF1A1, EEF1B2, EFNB2, EGR1, EIF1AX, EIF3C, ENO1, EPOP, FAM111B, FJX1, FKBP4, FMR1, FUS, FZD8, G3BP1, GADD45B, GAS1, GCLC, GLA, GLUL, GNL3, H1-0, H2AC6, H2AZ1, H2BC19P,
H2BC21, H4C15, HES1, HEXIM1, HEY1, HK2, HMGB3, HMGCS1, HMGN2, HNRNPA1, HNRNPA2B1, HNRNPA3, HNRNPD, HNRNPDL, HNRNPH1, HNRNPU, HSP90AA1, HSPA1A, HSPA1B, HSPA2, HSPA8, HSPD1, ID2, ID4, IDI1,
IER3, IER5, IGFBP5, INSIG1, IRS2, IRS4, IVNS1ABP, JUN, JUND, KCTD12, KLF10, KLF9, KLHL15, KLHL21, LBH, LDHA, LGR5, LMNB1, LRATD1, LRATD2, LUC7L3, MAT2A, MSH6, MT-ATP8, MTRNR2L12,
MYC, NAA15, NAMPT, NASP, NDRG1, NEFL, NOLC1, NOP58, NPM1, NRARP, NUCLEOLIN, ODC1, PA2G4, PCDH10, PCDH9, PCF11, PDCD4, PEG10, PGK1, PGRMC1, PIK3R3, PMAIP1, PNN, PNP, POLR1G,
PPARGC1B, PPAT, PPP1R10, PPRC1, PRMT2IP, PROSER1, PRPF38B, PRPS2, PSMG1, PTGES3, PTMA, PTP4A1, PTPN2, RBBP7, RBM39, RBMX, RGS16, RHOB, RIMBP3B, RND3, RP6-24A23.6, RPL14, RPL23AP42, RPL28, RPL36A,
RPL39, RPL41, RPL5, RPS23, RPS24, RPS4X, RPS6, RRM2, RSL1D1, SAT1, SEH1L, SERBP1, SET, SIK1, SKI, SLBP, SLC16A1, SLC1A5, SLC2A1, SLC30A1, SLC6A8, SLC7A1, SLC7A11, SLC7A5, SLFN11,
SLIT2, SMS, SOX11, SOX4, SPEN, SQLE, SRSF1, SRSF10, SRSF2, SRSF3, SRSF6, SRSF7, ST3GAL1, STC2, SYNCRIP, TAF15, TBCA, TEX10, TFAP4, TIMP3, TLE1, TLE3, TMSB10, TMSB4X, TOB1,
TP53RK, TPT1, TRA2B, TRIB1, TSC22D3, TSPYL2, TWNK, TXLNG, TXNIP, UBC, UHRF1, UNG, URB2, USP11, UTP18, WDR43, YWHAE, YWHAG, ZBTB33, ZCCHC12, ZFP36L2, ZIC2, ZNF324, ZNF326, ZNF711
